# MK-3903_Hs 766T

Organism: Homo sapiens
Source: Harmonizome dataset Tahoe Therapeutics Tahoe 100M Perturbation Atlas
Set type: drug perturbation
Association: gene-drug perturbation associations by differential expression of gene following drug perturbation
Measurement: gene expression by RNA-seq

MK-3903 perturbation in Hs 766T cell line (Tahoe Therapeutics)

Increased expression (100):
PALM2AKAP2, LMO7, MTSS1, PDE4D, RASAL2, NFATC2, ZSWIM6, ASPH, INTS6, PDLIM5, HERC4, EXT1, IL1RAPL1, KCNMA1, CD44, SLC35F3, MACF1, NAV2, HMGA2, EFNA5, ST3GAL6, GBE1, HIVEP2, SIK3, ANKRD28,
MBNL2, MAP4K4, JMJD1C, DST, CDK6, DPYD, DOCK5, RAD51B, ASAP1, PTK2, FNDC3B, LRRFIP1, HSP90AA1, ABL2, MBNL1, VPS13B, EXOC4, LAMC2, TPM3, TBC1D8, DOK5, VMP1, FTH1, ALCAM, GOLGB1,
PSD3, SMAD3, GRB10, MSN, FNIP1, DIAPH1, CSMD2, EEF1A1, APLP2, AGAP1, RNF217, FAF1, AKAP13, PICALM, ANO6, PIBF1, ERRFI1, NRIP1, SVIL, UTRN, HIVEP1, FAM107B, SULF2, THSD4, RALY,
IMMP2L, RERE, ESYT2, ATP2B1, PITPNC1, RABGAP1L, KLF5, ARHGAP21, CYSTM1, USP34, RFX3, RND3, PPP1R15A, BCAR3, HSPA8, HDAC9, ARIH1, ATXN1, PCDH1, AMOTL1, SRGAP1, LAMC1, KDM4C, MYH9, RAI14

Decreased expression (100):
TIMP3, CLU, FLNB, NAMPT, HSPA5, CD55, PTMA, GAPDH, NDRG1, KRT17, AHNAK, TMSB10, H1-0, RBM39, CAV1, GNAS, TPT1, LMNA, RPS21, ANLN, MEF2A, PGK1, PHLDB2, OGA, ARFGEF2,
TMSB4X, KDM3A, HSP90B1, IGF2, EMP1, NPEPPS, ABI3BP, ARL6IP1, CAVIN1, PLAT, NUCKS1, ERC2, GPRC5A, YBX3, RICTOR, SYPL1, LMAN1, RBPJ, ALDH3A1, FSCN1, MT1X, UBE2V1, LDHA, C4BPB, MARCHF6,
SF3B2, POLR2A, STC1, MINDY2, ENO1, BCL2L1, IER3, WSB1, TAGLN2, GARS1, TNFRSF10D, IRF2BP2, MARCKS, ITGA6, S100A10, SLC25A37, KRT6A, UBE2H, CUL4B, RPS24, ANXA2, VDAC1, SLC25A5, NCOA3, ERO1A,
YWHAB, PNISR, SEPTIN7, SH3BGRL3, B4GALT5, SLC45A4, CSNK1E, TMEM123, LGALS1, HYCC2, PDK3, BZW1, NDFIP1, KRT14, CAPZA1, ZNFX1, GATA6, ATP1B1, TKT, CD99, FHIP1A, PTTG1IP, TOP2A, S100A6, RIOK3
